# BRD-K43389698_BMS-387032_HS578T_24_h_1.11_um

Organism: Homo sapiens
Source: Harmonizome dataset LINCS L1000 CMAP Signatures of Differentially Expressed Genes for Small Molecules
Set type: small molecule perturbation
Association: gene-small molecule associations by differential expression of gene following small molecule perturbation
Measurement: gene expression by L1000 assay

Increased expression (152):
1060P11.3, ADD3, ADH1B, ADI1, ALDH5A1, AMFR, AOX1, AQP1, ASPN, ASS1, ATF3, BBX, BCL11A, BLNK, BTG2, C3, C7, CADM1, CAMP, CCL20, CCL5, CD3D, CD4, CD84, CD9,
CFD, CILP, CLEC7A, CLIC2, COL11A1, COL4A5, CPE, CPVL, CREB1, CXADR, CXCL13, CYP26A1, DENND1B, DUSP1, DUSP4, EFEMP1, EGF, EGR1, EGR3, EIF5A, EPB41L4B, ERBB4, EXPH5, F13A1, FBLN1,
FGFR3, FGL2, FOLR1, FOS, FOSB, FPR3, FRY, FYB1, FZD5, GALNT3, GHR, GNAI1, GPC4, GUCY1A1, GUK1, H1-2, HIPK1, HLA-DPA1, HLA-DQB1, HSPA2, ICAM1, IDO1, IDS, IER3, IFITM1,
IL1B, IL1R1, IL7R, ITM2C, KCNS3, KIF5C, KNG1, KRT19, KRT8, LAMP3, LST1, LTBP1, MAN1A1, MAOA, MBP, ME1, MFAP5, MMP9, MXRA5, MXRA7, NCF2, NINJ2, NMU, NR4A1, NR4A2,
NTS, OSBPL8, PCOLCE2, PDE9A, PERP, PLA2G2A, PLAGL1, PLBD1, PLLP, PLVAP, PRKAR2B, PRKCI, PRKCQ, RAB17, RAB25, RABGAP1L, RARRES2, RBP4, REG1A, REL, RGS10, RNF130, RNF43, RPL31, RSAD2,
SCNN1A, SEPTIN6, SERPINF1, SERPING1, SFRP4, SH3BGRL, SLC6A8, SOD2, SPINT1, SRD5A1, STAP2, SYNGR2, TCTN1, TFAP2B, TGFA, TGFB1, THY1, TIMP3, TPD52L1, TRBC1, TSPAN7, TUSC3, TYROBP, VAV3, WFDC2,
XIST, ZNF331

Decreased expression (91):
KRT6B, HSPH1, MARCKS, IDI1, DNAJA1, SMAD3, PLK1, FBL, JAK1, DDX39A, TXLNA, TXNRD1, USP22, BLVRA, SCAND1, PEG10, CALML5, ARHGEF2, HMOX1, KRT15, HSPA5, GLOD4, NR2F2, FYN, CSE1L,
DNAJB1, SPP1, TRA2B, HNRNPA1, SLC16A3, PEX11A, KPNA2, VCP, KEAP1, DDIT4, U2AF1, PBK, HMGCS1, S100P, TRAM2, CDC20, TYMS, MARCKSL1, ZIC1, KRT7, AKR1B10, POU2AF1, ASCC3, ABCF3, NUP62,
RPS4Y1, TP53BP1, PCNA, DDX3Y, HSPA8, PTX3, KRT14, TCN1, UBR4, MYO10, PSMD11, KIF20A, SERPINB5, HNRNPM, YTHDF1, ALDH1A1, SERPINB2, FOSL1, CCNA2, SRGN, UBE2C, MAPKAPK2, PLIN2, ARMCX6, GABRP,
SOX9, TM4SF1, CAB39, ARL6IP1, PSMG1, UBE2S, MKI67, BTG1, CEBPB, RAE1, TPX2, TRAPPC3, XBP1, CLTA, SMC4, JCHAIN
